Gene set: Nevirapine_SW 900
Species: Homo sapiens
Database: Harmonizome dataset Tahoe Therapeutics Tahoe 100M Perturbation Atlas
Description: Nevirapine perturbation in SW 900 cell line (Tahoe Therapeutics)
Set type: drug perturbation
Association: gene-drug perturbation associations by differential expression of gene following drug perturbation
Measurement: gene expression by RNA-seq

Increased expression (100):
- NAMPT (nicotinamide phosphoribosyltransferase)
- HIF1A (hypoxia inducible factor 1 subunit alpha)
- NPM1 (nucleophosmin 1)
- HSP90AB1 (heat shock protein 90 alpha family class B member 1)
- OGA (O-GlcNAcase)
- GAPDH (glyceraldehyde-3-phosphate dehydrogenase)
- WAC (WW domain containing adaptor with coiled-coil)
- CENPF (centromere protein F)
- NEK7 (NIMA related kinase 7)
- ETNK1 (ethanolamine kinase 1)
- EPS8 (EGFR pathway substrate 8, signaling adaptor)
- TM9SF3 (transmembrane 9 superfamily member 3)
- MIS18BP1 (MIS18 binding protein 1)
- NAP1L1 (nucleosome assembly protein 1 like 1)
- DHX15 (DEAH-box helicase 15)
- UBR5 (ubiquitin protein ligase E3 component n-recognin 5)
- PABPC1 (poly(A) binding protein cytoplasmic 1)
- PSME4 (proteasome activator subunit 4)
- EGLN1 (egl-9 family hypoxia inducible factor 1)
- PNISR (PNN interacting serine and arginine rich protein)
- LCORL (ligand dependent nuclear receptor corepressor like)
- TAF1D (TATA-box binding protein associated factor, RNA polymerase I subunit D)
- ZNF292 (zinc finger protein 292)
- SMOX (spermine oxidase)
- GPRC5A (G protein-coupled receptor class C group 5 member A)
- HNRNPA2B1 (heterogeneous nuclear ribonucleoprotein A2/B1)
- COG5 (component of oligomeric golgi complex 5)
- AHR (aryl hydrocarbon receptor)
- NIPBL (NIPBL cohesin loading factor)
- ARID4B (AT-rich interaction domain 4B)
- RNF145 (ring finger protein 145)
- MARCHF6 (membrane associated ring-CH-type finger 6)
- RAB8B (RAB8B, member RAS oncogene family)
- UBE2D3 (ubiquitin conjugating enzyme E2 D3)
- SREK1 (splicing regulatory glutamic acid and lysine rich protein 1)
- XPO1 (exportin 1)
- RAD21 (RAD21 cohesin complex component)
- LUC7L3 (LUC7 like 3 pre-mRNA splicing factor)
- ANLN (anillin, actin binding protein)
- CNOT4 (CCR4-NOT transcription complex subunit 4)
- NRIP1 (nuclear receptor interacting protein 1)
- ITGB1 (integrin subunit beta 1)
- ARRDC3 (arrestin domain containing 3)
- SINHCAF (SIN3-HDAC complex associated factor)
- SPTBN1 (spectrin beta, non-erythrocytic 1)
- CDC73 (cell division cycle 73)
- TXNIP (thioredoxin interacting protein)
- FHIP1A (FHF complex subunit HOOK interacting protein 1A)
- RBM33 (RNA binding motif protein 33)
- TAX1BP1 (Tax1 binding protein 1)
- RIOK3 (RIO kinase 3)
- B4GALT5 (beta-1,4-galactosyltransferase 5)
- PPP2R2A (protein phosphatase 2 regulatory subunit Balpha)
- WDR26 (WD repeat domain 26)
- TNFAIP2 (TNF alpha induced protein 2)
- PCM1 (pericentriolar material 1)
- SUCO (SUN domain containing ossification factor)
- ARID4A (AT-rich interaction domain 4A)
- YTHDF3 (YTH N6-methyladenosine RNA binding protein F3)
- RAB18 (RAB18, member RAS oncogene family)
- OLA1 (Obg like ATPase 1)
- JMJD1C (jumonji domain containing 1C)
- RICTOR (RPTOR independent companion of MTOR complex 2)
- GPCPD1 (glycerophosphocholine phosphodiesterase 1)
- GOLGA4 (golgin A4)
- ZFR (zinc finger RNA binding protein)
- ZC3H15 (zinc finger CCCH-type containing 15)
- TNKS (tankyrase)
- SPRED2 (sprouty related EVH1 domain containing 2)
- NCKAP1 (NCK associated protein 1)
- FGFR1OP2 (FGFR1 oncogene partner 2)
- FBXL5 (F-box and leucine rich repeat protein 5)
- ELF2 (E74 like ETS transcription factor 2)
- TFG (trafficking from ER to golgi regulator)
- SGO2 (shugoshin 2)
- ZC3H11A (zinc finger CCCH-type containing 11A)
- IPMK (inositol polyphosphate multikinase)
- PTK2 (protein tyrosine kinase 2)
- PLEKHB2 (pleckstrin homology domain containing B2)
- EEF2 (eukaryotic translation elongation factor 2)
- SLTM (SAFB like transcription modulator)
- CLINT1 (clathrin interactor 1)
- PTPN14 (protein tyrosine phosphatase non-receptor type 14)
- PRRC2C (proline rich coiled-coil 2C)
- SEPTIN7 (septin 7)
- RAB3GAP1 (RAB3 GTPase activating protein catalytic subunit 1)
- HUWE1 (HECT, UBA and WWE domain containing E3 ubiquitin protein ligase 1)
- SMAD3 (SMAD family member 3)
- TENT2 (terminal nucleotidyltransferase 2)
- KTN1 (kinectin 1)
- PUM2 (pumilio RNA binding family member 2)
- GRB2 (growth factor receptor bound protein 2)
- POLR2A (RNA polymerase II subunit A)
- FAM168B (family with sequence similarity 168 member B)
- ECT2 (epithelial cell transforming 2)
- GCC2 (GRIP and coiled-coil domain containing 2)
- MNAT1 (MNAT1 component of CDK activating kinase)
- SCAF11 (SR-related CTD associated factor 11)
- NUP58 (nucleoporin 58)
- PELO (pelota mRNA surveillance and ribosome rescue factor)

Decreased expression (100):
- FN1 (fibronectin 1)
- NRG1 (neuregulin 1)
- HMGA2 (high mobility group AT-hook 2)
- CYP1B1 (cytochrome P450 family 1 subfamily B member 1)
- MRPS6 (mitochondrial ribosomal protein S6)
- NDRG1 (N-myc downstream regulated 1)
- TMSB10 (thymosin beta 10)
- SQSTM1 (sequestosome 1)
- STC2 (stanniocalcin 2)
- FTL (ferritin light chain)
- ITGA1 (integrin subunit alpha 1)
- GRB10 (growth factor receptor bound protein 10)
- PTMA (prothymosin alpha)
- RAI14 (retinoic acid induced 14)
- ZFP36L1 (ZFP36 like 1 zinc finger CCCH-type)
- TRIO (trio Rho guanine nucleotide exchange factor)
- ASPH (aspartate beta-hydroxylase)
- SLC5A3 (solute carrier family 5 member 3)
- IFI27 (interferon alpha inducible protein 27)
- HSP90B1 (heat shock protein 90 beta family member 1)
- LIMCH1 (LIM and calponin homology domains 1)
- KCNMA1 (potassium calcium-activated channel subfamily M alpha 1)
- PLIN2 (perilipin 2)
- SYT1 (synaptotagmin 1)
- P4HB (prolyl 4-hydroxylase subunit beta)
- AKAP12 (A-kinase anchoring protein 12)
- ENO2 (enolase 2)
- PHLDA1 (pleckstrin homology like domain family A member 1)
- POTEF (POTE ankyrin domain family member F)
- HLA-B (major histocompatibility complex, class I, B)
- LOC102724023 (glutamine amidotransferase class 1 domain containing 3B)
- EFNA5 (ephrin A5)
- ACTG1 (actin gamma 1)
- CADM1 (cell adhesion molecule 1)
- SOX4 (SRY-box transcription factor 4)
- HIPK2 (homeodomain interacting protein kinase 2)
- ATP2B1 (ATPase plasma membrane Ca2+ transporting 1)
- PTGS2 (prostaglandin-endoperoxide synthase 2)
- FOSB (FosB proto-oncogene, AP-1 transcription factor subunit)
- P4HA1 (prolyl 4-hydroxylase subunit alpha 1)
- ZC3HAV1 (zinc finger CCCH-type containing, antiviral 1)
- IGFBP3 (insulin like growth factor binding protein 3)
- ZSWIM6 (zinc finger SWIM-type containing 6)
- LMNA (lamin A/C)
- FBN1 (fibrillin 1)
- RABGEF1 (RAB guanine nucleotide exchange factor 1)
- S100A6 (S100 calcium binding protein A6)
- SLC35F3 (solute carrier family 35 member F3)
- TMSB4X (thymosin beta 4 X-linked)
- ENO1 (enolase 1)
- DNAH5 (dynein axonemal heavy chain 5)
- EGR1 (early growth response 1)
- DCBLD2 (discoidin, CUB and LCCL domain containing 2)
- TPT1 (tumor protein, translationally-controlled 1)
- DDX60 (DExD/H-box helicase 60)
- AHRR (aryl hydrocarbon receptor repressor)
- HSP90AA1 (heat shock protein 90 alpha family class A member 1)
- ZBTB20 (zinc finger and BTB domain containing 20)
- SERPINE2 (serpin family E member 2)
- NFATC2 (nuclear factor of activated T cells 2)
- CTBP2 (C-terminal binding protein 2)
- PDE4D (phosphodiesterase 4D)
- CDH11 (cadherin 11)
- FTH1 (ferritin heavy chain 1)
- SCD (stearoyl-CoA desaturase)
- CNIH3 (cornichon family AMPA receptor auxiliary protein 3)
- SOX5 (SRY-box transcription factor 5)
- APBB2 (amyloid beta precursor protein binding family B member 2)
- IFI6 (interferon alpha inducible protein 6)
- GLUL (glutamate-ammonia ligase)
- CUX1 (cut like homeobox 1)
- TNS3 (tensin 3)
- MYO1E (myosin IE)
- RNF213 (ring finger protein 213)
- CAMK1D (calcium/calmodulin dependent protein kinase ID)
- UBE2E2 (ubiquitin conjugating enzyme E2 E2)
- TENM4 (teneurin transmembrane protein 4)
- IL6 (interleukin 6)
- DUSP6 (dual specificity phosphatase 6)
- TGFA (transforming growth factor alpha)
- RAD51B (RAD51 paralog B)
- TANC2 (tetratricopeptide repeat, ankyrin repeat and coiled-coil containing 2)
- RASAL2 (RAS protein activator like 2)
- FOS (Fos proto-oncogene, AP-1 transcription factor subunit)
- ATP1B1 (ATPase Na+/K+ transporting subunit beta 1)
- PKM (pyruvate kinase M1/2)
- MCL1 (MCL1 apoptosis regulator, BCL2 family member)
- ZMYND8 (zinc finger MYND-type containing 8)
- SLC25A37 (solute carrier family 25 member 37)
- IER3 (immediate early response 3)
- MYOF (myoferlin)
- SLC38A2 (solute carrier family 38 member 2)
- MAP1B (microtubule associated protein 1B)
- LRMDA (leucine rich melanocyte differentiation associated)
- SFRP1 (secreted frizzled related protein 1)
- PRKCA (protein kinase C alpha)
- HMGA1 (high mobility group AT-hook 1)
- LOXL2 (lysyl oxidase like 2)
- KRT81 (keratin 81)
- ARHGAP35 (Rho GTPase activating protein 35)
